Organism: Homo sapiens
Source: Enrichr library LINCS L1000 Chem Pert
Set type: genes differentially expressed after treatment with a drug or compound
Resource: https://clue.io/

Up-regulated or higher (56):
ABHD2, ACHE, ACTL8, ADAM10, ADRA1A, AMT, AMZ2, APOL5, ASRGL1, ATP11B, ATP2C1, C5, C6orf62, CCR3, CD40, CDHR1, CENPC, CGGBP1, CROCC, EGOT, EML3, EPB41L2, EPN2, ERLIN1, FBXL6,
FRS2, FZD7, GADD45A, GCAT, GDI2, GFPT1, GPATCH8, HNRNPH2, HSPH1, IL16, JUN, LIG3, LOXL1, MAIP1, MAU2, MELK, MVB12B, NCK1, NOL3, NUP62, OGG1, PHGDH, PODXL, PRKAG2, RASGRF1,
RFX1, RNH1, SPPL2B, SSBP2, STIMATE, VAMP2

Down-regulated or lower (79):
- ACTL7A (actin like 7A)
- ADAMTS7 (ADAM metallopeptidase with thrombospondin type 1 motif 7)
- ADCY9 (adenylate cyclase 9)
- ALOX5AP (arachidonate 5-lipoxygenase activating protein)
- AP1M2 (adaptor related protein complex 1 subunit mu 2)
- AP1S1 (adaptor related protein complex 1 subunit sigma 1)
- AP3S2 (adaptor related protein complex 3 subunit sigma 2)
- AQP1 (aquaporin 1 (Colton blood group))
- ARID4B (AT-rich interaction domain 4B)
- ASPH (aspartate beta-hydroxylase)
- ATP2B3 (ATPase plasma membrane Ca2+ transporting 3)
- ATP6V1C1 (ATPase H+ transporting V1 subunit C1)
- ATP6V1D (ATPase H+ transporting V1 subunit D)
- B4GALT7 (beta-1,4-galactosyltransferase 7)
- BCKDHB (branched chain keto acid dehydrogenase E1 subunit beta)
- BMAL1 (basic helix-loop-helix ARNT like 1)
- BMP7 (bone morphogenetic protein 7)
- CACNA1I (calcium voltage-gated channel subunit alpha1 I)
- CARMIL1 (capping protein regulator and myosin 1 linker 1)
- CASP1 (caspase 1)
- CCDC33 (coiled-coil domain containing 33)
- CCDC40 (coiled-coil domain 40 molecular ruler complex subunit)
- CDC14B (cell division cycle 14B)
- CEP76 (centrosomal protein 76)
- CPD (carboxypeptidase D)
- DMC1 (DNA meiotic recombinase 1)
- EFCAB11 (EF-hand calcium binding domain 11)
- EPAS1 (endothelial PAS domain protein 1)
- ETS1 (ETS proto-oncogene 1, transcription factor)
- FOXG1 (forkhead box G1)
- FOXM1 (forkhead box M1)
- GALE (UDP-galactose-4-epimerase)
- GPRASP3 (G protein-coupled receptor associated sorting protein family member 3)
- GPX1 (glutathione peroxidase 1)
- HDGFL3 (HDGF like 3)
- HMOX1 (heme oxygenase 1)
- HTR5A (5-hydroxytryptamine receptor 5A)
- ID4 (inhibitor of DNA binding 4)
- IFT74 (intraflagellar transport 74)
- IGFALS (insulin like growth factor binding protein acid labile subunit)
- ILF2 (interleukin enhancer binding factor 2)
- IMPDH1 (inosine monophosphate dehydrogenase 1)
- IPO7 (importin 7)
- KAT8 (lysine acetyltransferase 8)
- KCNAB1 (potassium voltage-gated channel subfamily A regulatory beta subunit 1)
- KRT31 (keratin 31)
- MAPK13 (mitogen-activated protein kinase 13)
- NALF2 (NALCN channel auxiliary factor 2)
- NPAS2 (neuronal PAS domain protein 2)
- NR3C1 (nuclear receptor subfamily 3 group C member 1)
- NR3C2 (nuclear receptor subfamily 3 group C member 2)
- NRG1 (neuregulin 1)
- NRP1 (neuropilin 1)
- OR10J1 (olfactory receptor family 10 subfamily J member 1)
- POLR1HASP (POLR1H antisense, pseudogene)
- PRPF18 (pre-mRNA processing factor 18)
- SYTL2 (synaptotagmin like 2)
- TAF6 (TATA-box binding protein associated factor 6)
- TEAD3 (TEA domain transcription factor 3)
- TM4SF1 (transmembrane 4 L six family member 1)
- XK (X-linked Kx blood group antigen, Kell and VPS13A binding protein)
- ZNF783 (zinc finger protein 783)
- ZNF787 (zinc finger protein 787)
- ZNF79 (zinc finger protein 79)
- ZNF839 (zinc finger protein 839)
- ZNF84 (zinc finger protein 84)
- ZNF93 (zinc finger protein 93)
- ZNHIT1 (zinc finger HIT-type containing 1)
- ZNHIT2 (zinc finger HIT-type containing 2)
- ZNHIT3 (zinc finger HIT-type containing 3)
- ZNHIT6 (zinc finger HIT-type containing 6)
- ZNRF4 (zinc and ring finger 4)
- ZP2 (zona pellucida glycoprotein 2)
- ZPBP (zona pellucida binding protein)
- ZRSR2 (zinc finger CCCH-type, RNA binding motif and serine/arginine rich 2)
- ZSCAN12 (zinc finger and SCAN domain containing 12)
- ZSCAN16 (zinc finger and SCAN domain containing 16)
- ZYX (zyxin)
- ZZEF1 (zinc finger ZZ-type and EF-hand domain containing 1)

Gene list: CPC014 HEPG2 6H-geldanamycin-10.0
